BRD-K94012289_OSI-027_MCF7_24_h_0.37_um
Homo sapiens, Harmonizome dataset LINCS L1000 CMAP Signatures of Differentially Expressed Genes for Small Molecules

Set type: small molecule perturbation
Association: gene-small molecule associations by differential expression of gene following small molecule perturbation
Measurement: gene expression by L1000 assay

Increased expression (61):
KDM3A CLEC2B ACKR3 EIF4B MT1H FOXO4 SNHG32 CAMK2N1 IGFBP7 H2AC25 1060P11.3 SPARC PIGP CCL20 HBP1 LYN PIK3IP1 NUPR1 MT2A GPNMB LETMD1 BTG2 SPATA20 MT1X H2AC6
ERBB2 CASP1 RGS10 MT1G IFITM1 MT1E MT1F RNF130 MAFB SAMD4A XIST NOP53 MARCKSL1 LYZ RAB38 TPP1 TMSB15A MMP7 MXI1 TNFSF10 CHN1 RFX5 QARS CCNG2 SKAP2
RALGDS ANXA4 CDK19 PNRC1 MT1HL1 PAN2 CDK5RAP3 RARRES1 OPHN1 KIZ STAT6

Decreased expression (50):
- ACLY (ATP citrate lyase)
- ACOT7 (acyl-CoA thioesterase 7)
- CA12 (carbonic anhydrase 12)
- CD58 (CD58 molecule)
- CDC42 (cell division cycle 42)
- CDC6 (cell division cycle 6)
- CLU (clusterin)
- DCN (decorin)
- DDX3Y (DEAD-box helicase 3 Y-linked)
- DHCR24 (24-dehydrocholesterol reductase)
- EBP (EBP cholestenol delta-isomerase)
- ENO1 (enolase 1)
- FABP5 (fatty acid binding protein 5)
- FGFR3 (fibroblast growth factor receptor 3)
- GALE (UDP-galactose-4-epimerase)
- GINS2 (GINS complex subunit 2)
- HAL (histidine ammonia-lyase)
- HAT1 (histone acetyltransferase 1)
- IGHD (immunoglobulin heavy constant delta)
- IGHM (immunoglobulin heavy constant mu)
- IGKC (immunoglobulin kappa constant)
- IGKV1-5 (immunoglobulin kappa variable 1-5)
- IGKV4-1 (immunoglobulin kappa variable 4-1)
- IGL (immunoglobulin lambda locus)
- IGLV3-19 (immunoglobulin lambda variable 3-19)
- IL13RA2 (interleukin 13 receptor subunit alpha 2)
- LAMP3 (lysosome associated membrane protein 3)
- MFAP3L (microfibril associated protein 3 like)
- MSRB1 (methionine sulfoxide reductase B1)
- NAA15 (N-alpha-acetyltransferase 15, NatA auxiliary subunit)
- NQO1 (NAD(P)H quinone dehydrogenase 1)
- PGD (phosphogluconate dehydrogenase)
- POLE2 (DNA polymerase epsilon 2, accessory subunit)
- PRDX1 (peroxiredoxin 1)
- PSMD1 (proteasome 26S subunit, non-ATPase 1)
- RFC2 (replication factor C subunit 2)
- RGS4 (regulator of G protein signaling 4)
- RPL39L (ribosomal protein L39 like)
- RPS4Y1 (ribosomal protein S4 Y-linked 1)
- S100A2 (S100 calcium binding protein A2)
- SCD (stearoyl-CoA desaturase)
- SERPINA1 (serpin family A member 1)
- SERPINE2 (serpin family E member 2)
- TFRC (transferrin receptor)
- TLR4 (toll like receptor 4)
- TM4SF1 (transmembrane 4 L six family member 1)
- TMPO (thymopoietin)
- TRAC (T cell receptor alpha constant)
- TUBB6 (tubulin beta 6 class V)
- TUBG1 (tubulin gamma 1)
